Set: PRKACG
Species: Homo sapiens
Database: Harmonizome dataset LINCS L1000 CMAP CRISPR Knockout Consensus Signatures
Description: protein kinase, cAMP-dependent, catalytic, gamma. Cyclic AMP-dependent protein kinase (PKA) consists of two catalytic subunits and a regulatory subunit dimer. This gene encodes the gamma form of its catalytic subunit. The gene is intronless and is thought to be a retrotransposon derived from the gene for the alpha form of the PKA catalytic subunit. [provided by RefSeq, Jul 2008] (NCBI Entrez Gene Database, 5568)
Link: https://ncbi.nlm.nih.gov/gene/5568
Set type: gene perturbation
Association: gene-gene associations by differential expression of gene A following perturbation of gene B
Measurement: gene expression by L1000 assay

Increased expression (249):
CYP4B1, S100A8, GAB2, SLPI, RAPGEF5, LAMP5, XIC, CLIC5, S100A2, GATM, BGN, DACH1, LIMCH1, MSLN, SLC31A2, CXCL14, NFATC3, HSPB8, AQP3, DHCR24, MEF2C, TXNDC9, MS4A3, TNFSF10, ASPN,
PLK2, CCL2, TMEM45A, NMU, GCA, ORC1, ESR1, S100A12, CLEC2B, PODXL, CHI3L1, IMPA2, MNDA, PPL, RGS5, RIDA, TNNT1, NREP, SMC1A, ADGRL2, GAREM1, DNAJB6, PPP1R3C, ELANE, LMO2,
MECOM, FZD6, S100A9, CRABP2, TCF4, ADGRF5, MAN2A1, RC3H2, STIP1, CACYBP, HCRTR1, TNS1, GGH, MRPL13, PAK1, ATP6V1C1, EGLN3, ERG, KIF14, INSR, SUPV3L1, MMP2, KIF5B, HSPA4L, AZU1,
DUSP7, SERPINB4, CDH5, EIF4G1, FCGR2A, FRY, GSTA1, PIR, CRIP2, BCAT2, MBNL1, SERPINH1, OIP5, DOCK9, FBXL7, DEFA4, PTK2, SLC25A46, CCP110, TUBA4A, CDC42EP3, PDZK1, RPS6KA2, CCN3, ELP1,
LSM5, MPZL2, LOC283683, SCD, CRK, SLC30A1, LAMP2, KAZN, FCGR2B, KRT13, EXOC5, UVRAG, LRRFIP1, ZWILCH, NDNF, CANX, KIF20A, PDZD2, NFIB, AFF1, AFG2B, SCRIB, SLTM, NDC1, KDR,
FKBP4, IFIT3, ASF1A, FZD10, ADIRF, DNA2, ALDH3B2, DNAJA3, CLPX, CCR2, FABP4, FCER1A, TMEM70, MNAT1, OLFM1, ZBTB18, ADGRG2, SLC47A1, CD93, SPP1, NNMT, COXFA4L2, SLC38A1, RAD51AP1, PTPN3,
EMP2, SGK1, PIGB, ABHD3, EMCN, SIRPA, LMAN1, TUBD1, CLDN1, EIF3J, KLF5, SDC2, NEMP1, ARL5A, H2BC5, CA2, UBXN7, RNASE3, BDNF, ANOS1, NAA15, FMR1, PCP4, CHSY1, PCDH17,
IFIT1, PTGER4, SMC2, HPGD, NOX4, ACTN4, MAML1, CPB1, SEC14L1, SNAPC1, MYB, EMX2, E2F8, SPINK5, PRRG4, PELO, FZD2, RGS4, FRS2, CYP2B6, ADAMTSL3, PLEKHM1, ELMO1, GLUL, ST6GALNAC5,
ALAD, SEMA3F, AMOTL2, ZSCAN31, FASTKD5, LY96, RNASE2, EDNRB, ZNF304, CEACAM6, NPTX2, PKP4, SPRR3, FGFR2, SERPINI1, THBD, PLPP2, VBP1, LRIG1, CXCL9, OSBPL11, KIF23, SLCO3A1, PALMD, ID1,
ELN, ACAT1, SERPINB3, TOB1, SNCG, BCAT1, BCAP31, RAPSN, HSPA1A, ARHGEF3, FARP1, PTPRB, CFH, DEPDC1, ACTC1, PMCH, SPRR1B, CGRRF1, HAUS3, PSMD10, QKI, PCLAF, LAMA5, ZNF185

Decreased expression (250):
RPS4Y1, TUBB2A, AGR2, SRPX, TFF1, FCGBP, CAMK2N1, SRC, ALDH1A3, COLEC12, EIF5A, DSP, SAT1, ACTG2, NPIPB3, GMDS, KRT19, CTNNB1, STEAP1, AKR1B10, PHLDA2, COL6A3, ODC1, CYBA, BAMBI,
CDC20, SERPINB6, COG7, SELENOP, ABCG2, SCG5, NPY, REG1A, LEFTY1, GAPDH, SNHG32, CD83, SCD5, REG3A, RAMP1, SERPINA3, CDC42, TNFAIP3, VEGFA, BPHL, GABRP, IFI6, TFPI2, OPHN1, COCH,
ZNF721, CNN1, EIF1AY, IKBKE, LPXN, ADAMTS1, TSPAN4, AMIGO2, GSAP, SLC4A4, F3, ETFB, DMTF1, ACTA2, IL1R1, EPCAM, MMD, MLPH, NUDT11, CLCA1, ANXA6, PSMB9, ALDH9A1, RARRES1, CNTN1,
COL1A2, TBX3, CXCL5, PROM1, S100B, IL17RB, MUC2, RAB25, PYGB, MDK, COL4A6, KDM5D, TCF7, IGFBP2, TIMP4, EPS8L3, MMP1, INSM1, AOC1, ZSCAN18, PPP3CA, COG5, CTSK, NID2, HMGA1,
PAGE4, ADM, MME, MMP7, SOX10, CRYL1, POLR2D, NVL, S100A10, IFITM3, HNRNPL, GYPC, CHN2, SFRP1, ADA, PIN1, CCR7, RCAN1, GTF2H3, LETMD1, CST1, NOP53, ABCC3, MAFF, TRAF4,
FN1, TOX3, AKAP12, TUBB2B, IGFBP6, C3, WNT5A, NQO1, EEF1A2, AARS1, LAMB1, AP2B1, BCL2A1, NEAT1, IGFBP5, GNG4, ALDH1A1, RPS5, ZNF160, PDGFRA, HLA-B, PITPNC1, RGS10, PTTG1, MAN1C1,
PTPRN2, VIL1, ACP3, KLRK1, NPDC1, CTSC, PEG3, HES1, GSDME, EIF3G, QPCT, SEPTIN9, IL1A, RALY, HPRT1, GSTM3, FUCA1, CHKB, CDH1, UGDH, TCIM, MUC5AC, LIF, USP9Y, CCNB1IP1,
AKR1C2, MPHOSPH8, FOSL1, IER2, NFIL3, ATF3, IER5, BNIP3L, MAGEA10, ADAMDEC1, BIK, MLF1, MMP9, TMPRSS2, APOD, ARID4A, PRR11, CCL20, HAUS2, OLFM4, DBN1, AREG, GSTZ1, PRDX4, RNF125,
EREG, SEC14L2, CD99, TSPAN1, HMGB2, TMC5, LYRM4, SPINK4, ECM1, SHTN1, PAMR1, DDX3Y, ITIH2, PTPRCAP, ACOX2, LRRN3, HEBP2, RHOC, TRMT2B, CXCL3, KLK3, CYB561, BASP1, MUC13, XBP1,
WNT5B, PCSK1, NSUN5, CA8, CD81, DPH5, ZIC1, BCL2L1, RPS6KA1, AHCY, KRT81, SLC16A4, VIM, KYNU, FXYD3, IL1B, CREB3L1, RNF128, TP53, FEZ1, APOA2, TAF10, VWA5A, CA14, DRC9
